# CD2BP2

Organism: Homo sapiens
Source: Harmonizome dataset CM4AI KOLF21J CRISPRi Gene Perturbation Atlas
Set type: gene perturbation
Association: gene-gene perturbation associations by differential expression of gene A following perturbation of gene B
Measurement: gene expression by RNA-seq

CD2 (cytoplasmic tail) binding protein 2. This gene encodes a bi-functional protein. In the cytoplasm, the encoded protein binds the cytoplasmic tail of human surface antigen CD2 via its C-terminal GYF domain, and regulate CD2-triggered T lymphocyte activation. In the nucleus, this protein is a component of the U5 small nuclear ribonucleoprotein complex and is involved in RNA splicing. A pseudogene has been identified on chromosome 7. Alternative splicing results in multiple transcript variants but their biological validity has not been determined. [provided by RefSeq, Nov 2008] (NCBI Entrez Gene Database, 10421)

Increased expression (228):
FPR2, CASP4, ADTRP, DUSP10, OR2AG1, PAX6, PLCH2, C6orf58, OLIG3, SIGLEC1, HES7, BTC, GJA3, CST11, ABCC9, MYO7B, UCN, SLC5A1, COLEC10, OR52A5, ANKRD22, MUSK, GPR26, FLI1, NAA11,
ATOH8, ATOH1, RSPH1, CYP27B1, FGF6, SMCO1, MEIG1, ANXA2R, MISP, MEIKIN, SLC39A5, BIRC3, HAS1, ADAMTSL5, ADAMTSL2, USP50, GMFG, OR52E5, TTLL8, MRGPRX3, ERAS, SPATA31G1, HBG2, CAPN9, DPP4,
ACSL5, TMEM40, SAG, ASB9, ABCA8, GATA1, TLE7, ALPG, SPMAP1, PNMA8C, H3C13, CD8B2, GARIN4, VXN, AJM1, PLPP4, CPHXL2, GATA3, SLC22A1, CFAP52, CD79A, ANXA10, LIX1, CHRD, TNFRSF19,
TEX101, IRF5, IL12RB1, CD300LG, OR2AT4, NHLRC1, GPR83, SAMD15, SAA1, UTS2, CDKN2A, S100P, TBX3, MIA, TLR6, IZUMO4, SUPT20HL1, P2RY13, KRT17, PLA2G4D, SERPIND1, KCNN4, FCN3, FCN1, ZNF679,
IL1B, AGR3, TRIM29, CHERP, CSF3R, LPAR5, GP1BA, PCDHGA3, EDN3, AQP7, MR1, CNPY1, KLHL41, KAZALD1, SPATA4, FNDC8, CPA5, TREH, CYS1, FIBIN, PCDHGB4, RSPH10B, HRCT1, ACKR1, C5AR2,
KCNK15, CTSS, PRTN3, SH2D1B, NYX, RBBP8NL, LY6G6D, PSCA, GPR150, ADCY4, CPN2, CACNG3, NRGN, WNT2, TTC34, CDH17, TEX35, ANKS4B, ACTR3C, FBXO47, CHRM4, CYP2C19, TRIML1, SAMD7, APOL6,
SIGLEC15, NT5DC4, NPC1L1, TG, CETP, NAT16, SLC16A3, KDELR2, DUSP18, GAPDH, CDKN2D, HSD17B10, GOLGB1, WSCD2, CTNNBL1, TSR1, SPINK13, UCKL1, SLC16A12, MELK, SLC31A2, CD36, DLL4, ERH, HNRNPA2B1,
SETD3, CUEDC2, PAPSS2, SLC39A14, PCBP2, CLN3, MITD1, JUND, TSN, ATP6V1E1, TOMM7, RIOX2, IRF8, APBB3, CLNS1A, SLC2A2, DRC10, SLC35E1, CDC123, AKR1C2, ATP13A4, BPNT1, NETO2, LMAN1, CDV3,
PLLP, RARS2, BUB1, P4HB, ZNF268, KLHL8, CTTNBP2, PDE4D, MGST3, H2BC5, FAM76A, ENKUR, TUBGCP2, PRSS23, TPM2, MRPS26, SUPT20H, ZFP28, F2R, C19orf85, LARP4, SLC9A1, ACOXL, LGMN, ZNF605,
NCDN, VPS25, RAD21L1

Decreased expression (104):
SP6, NTRK1, KLF15, MICAL2, STAR, NUDT18, CRYBB2, CKM, CALHM2, CELF6, KCNH1, FAM181B, SLC37A2, B3GNT3, WNK4, SCNN1G, GDNF, LRRC55, SYTL4, F2RL2, ODAD1, TAFA3, PEAK3, SERPINB4, BGN,
CFAP299, SH2D7, CFAP73, CCDC78, SPMIP3, CDH10, GOLGA8H, ENTPD3, RAG2, CER1, KLK11, RHBG, MINAR1, ZFP69B, PRUNE2, ARL6IP5, CIRSR, PLXNA4, MLYCD, ARHGAP26, LRRC40, SLC5A5, SMTNL2, PLEKHA7, EFCAB5,
PCDHA5, KANTR, TGS1, KCND2, CTBP2, CMIP, TIMM22, SLC2A13, TMEM47, UROD, NAALADL2, KIT, PDE8A, CTPS2, ISCA1, LRP2, TLE2, ZNF793, PAQR9, CWC27, INSIG2, GJD3, ITIH6, ZEB1, BMP8A,
EBAG9, BBS1, TRIM54, AKAP6, TSKS, COPS6, F13A1, TRAPPC8, PTBP2, EBI3, FEM1A, DPH1, DRC3, COLGALT2, FBXW10, HDAC7, LTA4H, FKBP9, DDR1, RNF144B, CORO2A, STBD1, ZNF827, LRP12, CDHR1,
CCR10, SPATA12, COBLL1, SSBP2
